BRD-A86109770_-666_MCF7_6.0_h_10.0_um
Homo sapiens, Harmonizome dataset LINCS L1000 CMAP Signatures of Differentially Expressed Genes for Small Molecules

Set type: small molecule perturbation
Association: gene-small molecule associations by differential expression of gene following small molecule perturbation
Measurement: gene expression by L1000 assay

Increased expression (49):
- 1060P11.3
- ABCB6 (ATP binding cassette subfamily B member 6 (LAN blood group))
- ABHD4 (abhydrolase domain containing 4, N-acyl phospholipase B)
- AKR1B10 (aldo-keto reductase family 1 member B10)
- AKR1C1 (aldo-keto reductase family 1 member C1)
- AKR1C2 (aldo-keto reductase family 1 member C2)
- AKR1C3 (aldo-keto reductase family 1 member C3)
- AMACR (alpha-methylacyl-CoA racemase)
- ASXL2 (ASXL transcriptional regulator 2)
- BAG2 (BAG cochaperone 2)
- BASP1 (brain abundant membrane attached signal protein 1)
- CBR3 (carbonyl reductase 3)
- CLIC3 (CLIC family member 3)
- CLU (clusterin)
- CPS1 (carbamoyl-phosphate synthase 1)
- CYP1B1 (cytochrome P450 family 1 subfamily B member 1)
- FKBP14 (FKBP prolyl isomerase 14)
- FOLR1 (folate receptor alpha)
- G6PD (glucose-6-phosphate dehydrogenase)
- GCLM (glutamate-cysteine ligase modifier subunit)
- HMOX1 (heme oxygenase 1)
- HSPA1A (heat shock protein family A (Hsp70) member 1A)
- INSIG1 (insulin induced gene 1)
- KLF4 (KLF transcription factor 4)
- MAFB (MAF bZIP transcription factor B)
- ME1 (malic enzyme 1)
- MEGF9 (multiple EGF like domains 9)
- NAMPT (nicotinamide phosphoribosyltransferase)
- NQO1 (NAD(P)H quinone dehydrogenase 1)
- PGD (phosphogluconate dehydrogenase)
- PIR (pirin)
- PSAP (prosaposin)
- PTGES (prostaglandin E synthase)
- RAD23B (RAD23 nucleotide excision repair protein B)
- RAP1GAP (RAP1 GTPase activating protein)
- RNF167 (ring finger protein 167)
- RPS4Y1 (ribosomal protein S4 Y-linked 1)
- S100A7 (S100 calcium binding protein A7)
- SFN (stratifin)
- SLC1A1 (solute carrier family 1 member 1)
- SLC25A37 (solute carrier family 25 member 37)
- SLC7A11 (solute carrier family 7 member 11)
- SORD (sorbitol dehydrogenase)
- TKT (transketolase)
- TLR4 (toll like receptor 4)
- TRIM16 (tripartite motif containing 16)
- TSKU (tsukushi, small leucine rich proteoglycan)
- TXNRD1 (thioredoxin reductase 1)
- UGCG (UDP-glucose ceramide glucosyltransferase)

Decreased expression (42):
- WFDC1 (WAP four-disulfide core domain 1)
- NPTX2 (neuronal pentraxin 2)
- SERPINA5 (serpin family A member 5)
- MMP12 (matrix metallopeptidase 12)
- POSTN (periostin)
- RNF128 (ring finger protein 128)
- COL5A2 (collagen type V alpha 2 chain)
- PON3 (paraoxonase 3)
- XIST (X inactive specific transcript)
- SNX7 (sorting nexin 7)
- DLK1 (delta like non-canonical Notch ligand 1)
- GNAS (GNAS complex locus)
- TPM2 (tropomyosin 2)
- HLA-DQB1 (major histocompatibility complex, class II, DQ beta 1)
- FN1 (fibronectin 1)
- SERPINF1 (serpin family F member 1)
- A2M (alpha-2-macroglobulin)
- HLA-DQA1 (major histocompatibility complex, class II, DQ alpha 1)
- HES1 (hes family bHLH transcription factor 1)
- IKZF1 (IKAROS family zinc finger 1)
- CD24 (CD24 molecule)
- RGCC (regulator of cell cycle)
- SYNM (synemin)
- PEG10 (paternally expressed 10)
- SULF1 (sulfatase 1)
- CCND1 (cyclin D1)
- PTGS1 (prostaglandin-endoperoxide synthase 1)
- ACTG2 (actin gamma 2, smooth muscle)
- AMIGO2 (adhesion molecule with Ig like domain 2)
- RAB31 (RAB31, member RAS oncogene family)
- ANXA4 (annexin A4)
- HPGD (15-hydroxyprostaglandin dehydrogenase)
- TF (transferrin)
- PEG3 (paternally expressed 3)
- FILIP1L (filamin A interacting protein 1 like)
- NID1 (nidogen 1)
- HOXB2 (homeobox B2)
- CA2 (carbonic anhydrase 2)
- CDC50B (cell division cycle 50 P4-ATPase accessory subunit B)
- CPE (carboxypeptidase E)
- PLCL1 (phospholipase C like 1 (inactive))
- SPON1 (spondin 1)
